Organism: Homo sapiens
Source: Harmonizome dataset LINCS L1000 CMAP Signatures of Differentially Expressed Genes for Small Molecules
Set type: small molecule perturbation
Association: gene-small molecule associations by differential expression of gene following small molecule perturbation
Measurement: gene expression by L1000 assay

Increased expression (33):
- CLU (clusterin)
- PLAGL1 (PLAG1 like zinc finger 1)
- TSPAN5 (tetraspanin 5)
- CCND2 (cyclin D2)
- RASSF2 (Ras association domain family member 2)
- SRSF6 (serine and arginine rich splicing factor 6)
- POLR2I (RNA polymerase II subunit I)
- DHRS2 (dehydrogenase/reductase 2)
- IGLV2-23 (immunoglobulin lambda variable 2-23)
- TFAP2A (transcription factor AP-2 alpha)
- PEG3 (paternally expressed 3)
- KDELR3 (KDEL endoplasmic reticulum protein retention receptor 3)
- TNFAIP8 (TNF alpha induced protein 8)
- ALB (albumin)
- LMO4 (LIM domain only 4)
- S100A7 (S100 calcium binding protein A7)
- CCL18 (C-C motif chemokine ligand 18)
- VPS72 (vacuolar protein sorting 72 homolog)
- S100A2 (S100 calcium binding protein A2)
- 1060P11.3
- RAD51C (RAD51 paralog C)
- FGFR4 (fibroblast growth factor receptor 4)
- WLS (Wnt ligand secretion mediator)
- HES1 (hes family bHLH transcription factor 1)
- SPINK1 (serine peptidase inhibitor Kazal type 1)
- SOX11 (SRY-box transcription factor 11)
- CKAP4 (cytoskeleton associated protein 4)
- EIF5B (eukaryotic translation initiation factor 5B)
- DEFB1 (defensin beta 1)
- GNAI1 (G protein subunit alpha i1)
- MICAL2 (microtubule associated monooxygenase, calponin and LIM domain containing 2)
- SLC38A1 (solute carrier family 38 member 1)
- TOB1 (transducer of ERBB2, 1)

Decreased expression (45):
MICAL1, MBNL2, DNMT1, ACADVL, CX3CR1, RTN2, LGALS3BP, ZNF83, MARCHF6, BCL6, AGTR1, TNS3, TCTA, EDNRB, ZNF91, MCF2L, CCN3, NOTCH3, C2CD2, SLC30A1, ARID4B, MAFB, CDH1, CCNA1, GRIA2,
TENT5A, SERPINF1, CD36, VEGFA, LPL, LEF1, INSM1, CXCL14, FBXL12, TNNC1, ESR1, ASMTL, PDGFD, RET, TRD, MX2, CHGB, SLC39A6, PCP4, AKR1C2

Gene set: BRD-K57480017_4-(5-(4-fluorophenyl)-1,2,4-oxadiazol-3-yl)benzoic acid WFM1.17C_A549_6.0_h_10.0_um
